ERBB2 knockdown 96h A375
Homo sapiens, Enrichr library L1000 Kinase and GPCR Perturbations

Set type: genes differentially expressed after knockdown, knockout, mutation or overexpression of the named gene
Resource: https://clue.io/

Up-regulated or higher (300):
AAK1, ABCC9, ADAMTS12, ADCYAP1R1, ADGRB1, AFAP1, AFDN, AFF2, AKT2, AMELX, AMELY, APC2, ARHGAP1, ARHGDIG, ARHGEF11, ARSD, ASB1, ASMT, AVPR1A, B3GALT1, BAIAP2, BAIAP2L2, BPESC1, BRD3OS, BRD4,
BRINP2, C14ORF56, C2CD2, CABP5, CACNA1B, CACNA1I, CASP2, CCDC134, CCDC177, CCT8L2, CDK5R1, CDKL5, CDX4, CEP164, CFAP46, CHPF2, CHRNB3, CHRNB4, CPNE6, CRHR1, CRHR2, CRYBB2, CTAGE11P, CYP2A7P1, CYP3A43,
DCAF4, DDX23, DDX42, DHX34, DIAPH2-AS1, DISC1, DKFZP434C153, DLGAP2, DLGAP4, DOT1L, DPYSL4, DYRK1B, EDN2, ERC1, EXOC7, FAM106A, FAM13C, FAM215A, FAT1, FBXL18, FBXW10B, FCGR1A, FN3K, FOXE3, FUT5,
FZD8, FZR1, GABRR1, GAD2, GCKR, GDNF, GFM1, GFOD2, GGTLC2, GHRH, GJA9, GMEB2, GNAT1, GOLGA6A, GON4L, GPR75, GRIN2C, GRIP1, GTPBP10, GUCY2F, H2AP, H4C7, HAO1, HECW1, HES2,
HLA-DMA, HLA-DOA, HNF1A, HNRNPM, HNRNPR, HOXD12, HR44, HRH2, ICOSLG, IFNA2, IFNA21, IFNA6, IFNB1, IKZF1, IL9R, INE1, INTS1, JAK3, JPH2, KCNG2, KCNJ14, KCNJ9, KCNK13, KCTD15, KIAA1549L,
KIAA1654, KIF17, KIR2DL1, KLHL20, KLHL22, KLHL35, KLK14, KMT2D, KRT19P2, KRT37, KRT84, KRTAP2-4, KRTAP5-8, L3MBTL1, LCOR, LDHB, LIMK1, LINC00474, LMAN1L, LOC220077, LOC647070, LOC729164, LOC92249, LPAR2, LRIT1,
LRRC3, LTF, LZTS1, MAML3, MAP2K7, MAPK4, MAPK8IP1, MAST2, MAU2, MC3R, MCHR1, MEAK7, MED31, MLLT1, MLXIP, MOCS3, MORC2, MSH4, MTNR1B, MTRF1, MUSK, MYH15, NCLN, NEUROD4, NEUROG2,
NOS3, NPY4R, NUDCD3, OBSCN, OR11A1, OR12D3, OR2F1, OR7A17, OR7C1, P2RX3, PAX1, PAX3, PAX4, PAX8, PCDH11X, PCDHA10, PCDHB11, PCDHGA11, PCDHGB6, PCDHGC3, PCGF3, PDE12, PDE4C, PDYN, PFDN6,
PKNOX1, PLA2G2E, PLA2R1, PLCB2, PLEKHH3, PMFBP1, POFUT2, POLRMT, POU2F2, PPBPP2, PPIAL4A, PPP1R37, PPP4R4, PPY2P, PRKAR1B, PRKG1, PRR34, PRRC2B, PSKH1, PTPN12, PTTG2, PVT1, RAB35, RAB3GAP1, RAB40C,
RAD21L1, RAI14, RARB, RASAL2, RBM12B-AS1, RGS12, RIMS2, RLBP1, RNF40, ROBO1, RPL35, RREB1, RXFP3, S100A6, SCRT1, SEMA4F, SH3BP2, SHANK1, SLC25A4, SLC25A42, SLC35E1, SLC6A7, SLC8A1, SNAPC4, SOX14,
SPIN2A, SSTR1, SSX2IP, STAG3L1, SUGP1, SYT12, TACR3, TAOK2, TAS2R13, TBL1Y, TBX10, TBX5, TBX6, TCF20, TEX28, TEX41, TGFA, THNSL1, THPO, THTPA, TMEM127, TNR, TOP3B, TRAV8-3, TRBV10-2,
TREH, TREML2, TRHR, TRPC5, TRPC7, TTC38, URB1, USP22, USP27X, VAC14, VPS53, WDCP, WRNIP1, XIAP, XYLB, ZBED4, ZBTB22, ZC3H7B, ZFR2, ZFTRAF1, ZFYVE9, ZNF221, ZNF440, ZNF589, ZNF696

Down-regulated or lower (300):
ZNF208, ANK1, DELE1, CYLC1, CCDC28B, SRBD1, RPL36AL, SMARCAL1, ALDOAP2, DDB2, SLC18A3, RPS3A, TCP11L1, BICRA, FAM114A2, RPLP2, DGCR11, GLE1, TMED1, ABCB6, KAT8, FSTL4, DPH2, RABL3, CWF19L1,
DTNB, SNED1, SLC5A2, LPGAT1, FGF23, PUF60, RPL13A, NDST2, PRDM2, RAF1, CHRNA10, TMEM209, IRS4, TUFM, TMEM50A, LYRM1, ANXA2, FBXO22, NENF, FH, LRRC75B, SMIM8, RPL23A, PIN1, BBIP1,
STRN, PAPOLG, YBX2, COL19A1, GJB3, DCTD, ZIC4, CAMKMT, INTS7, PPM1A, YY2, DHX29, RMND5B, AVP, YAF2, DPF3, GPBP1L1, LUZP4, TMCO1, ARFIP2, MTO1, NR6A1, UQCRQ, CLK3, ZNF747,
NBR1, KIAA0586, XPA, GJA5, TSPY1, NUP88, FOXO4, RPSA, BLVRA, SLC25A20, IFT22, LOC81691, PIGN, KRTAP5-9, RPL7A, SLC35B1, BIN3-IT1, C13ORF41, NHEJ1, ADIPOR1, MYOZ3, SNX4, KIF1C, NRAS, EMC3,
FAM234B, PRAMEF11, CDH22, EIF3F, RPS15A, HIPK3, FKBP2, ACLY, CACTIN, IP6K1, FAM66D, GRIP2, ATG9A, BCORL1, ZNF197, DALRD3, WSCD2, TOP3A, QSER1, TBC1D15, ATF7, NUP93, ZNF410, RASSF8, MAPK9,
BNIP1, GCM1, BCAS3, TMEM97, HMGN5, CINP, ADAMTSL4, C1QBP, EYA3, RPLP0, SNAPC5, CYP7B1, HTR6, ZNF484, RPL14, RAD9A, SENP2, FLJ11710, ADGRB2, SIRT4, SPDEF, SRSF3, CDK13, ITSN2, ERBB2,
PRPH, AP4E1, ANAPC15, RFX3, NDUFS1, PGRMC1, PAN2, PNPLA2, GABARAPL3, ORMDL2, ZNF277, TAFAZZIN, BCKDHB, QSOX1, CCNT1, DKKL1, RPLP1, SPX, EEF1G, RPS12, CDK16, SLC2A8, ING1, COASY, HNF1B,
CRYGB, ZMYM5, RRP8, CFAP70, BORCS6, DIAPH3, NR2F6, PTPN1, RPL27, PCNA, GCGR, ELOVL6, AGBL5, INTS3, IRGC, PARP16, LOC100507284, RPS24, MYO19, COPB2, MED14, DHX15, PIK3R4, PDHB, KSR1,
RPS10, TNFRSF8, NAGA, ONECUT1, MT2A, PHKB, CYTH1, EIF5, PEAK1, LGALS1, NDUFA9, KDM8, ETFA, CNGB3, MKRN2, SLC3A2, RMND5A, MLX, HGC6.3, ZNF324B, CYCS, UCP3, C2CD5, UBE2A, KLHDC2,
RPL21, MTMR4, HOXA10, TARBP2, ZBTB32, RPS13, ANXA7, DNAJB12, SNRNP40, ZNF16, ARIH1, ATP6V0B, STAMBPL1, BRD8, SPTBN4, TRMO, AGFG1, ZXDB, AQR, RPS27, USP39, H2BC13, EPM2A, RPS29, RPL24,
SMNDC1, USP32, POU3F1, RPGRIP1, OPRM1, SDHB, HERC3, GAPDH, TAS2R7, TAAR5, NDST4, ERMAP, RPS20, RPS7, HOXC11, EGOT, TPM1, NPR2, CNNM4, RPS27A, BMP3, GLOD4, INPP5B, AURKC, RPS4X,
UBOX5, CCDC28A, SHCBP1L, STARD8, ZSCAN12, TMLHE, CCDC9, HSD17B11, NEDD4, SCUBE3, AKR7A2, RPL30, SKP1, GP2, PKDREJ, OR1A1, CDK2, PKN2, SLC11A2, DNPEP, KCNK7, MYL10, RPS6, ABCD4, TYW1
